Organism: Homo sapiens
Source: Harmonizome dataset NIBR DRUG-seq U2OS MoA Box Gene Expression Profiles
Set type: drug perturbation
Association: gene-drug perturbation associations by differential expression of gene following drug perturbation
Measurement: gene expression by RNA-seq

Increased expression (4):
APRT, COX7C, RPL23, RPS19BP1

Gene list: CC-07-DV77_1uM
Dose=1uM, 1-Cyclopentyl-3-ethyl-6-(3-ethoxy-4-pyridyl)-pyrazolo[3,4-d]pyrimidin4-one, Phosphodiesterase V (PDE5A) Inhibitors;Phosphodiesterase PDE11A Inhibitors targeting PDE5A, PDE11A (Novartis, 135409530)
Link: https://pubchem.ncbi.nlm.nih.gov/compound/135409530
